MGS267 Murine prim myotube 12h diff v 0h diff GSE10424
Mus musculus, Enrichr library SysMyo Muscle Gene Sets

Study: GSE10424
Set type: genes differentially expressed in disease samples or models against controls
Resource: http://sys-myo.rhcloud.com/

Up-regulated or higher (16):
Aamdc, Arl6ip5, Hmgcs1, Spart, Lrrn1, Atp6ap2, Plpp1, Pdlim3, C1qtnf3, Pkia, Msmo1, Sh3glb1, Srpk3, Bcl6, Sypl1, Fyttd1
